Organism: Rattus norvegicus
Source: Enrichr library TG GATES 2020
Set type: genes differentially expressed in rat or human cells and tissues after a compound
Resource: https://toxico.nibiohn.go.jp/english/

Genes (410):
Slc6a11, Wbp2, Acot12, Tmem108, Ppp1r2, TMEM167, Tom1l3, Pcolce2, Epha2, Adam22, Dcakd, Sv2a, Hdip1, Nkx6-2, Dnajc30, Capns1, Ggct, Fcgr3a, Ly6al, Adgrl2, Lsm12, LILRB4A, Sall1, Sarnp, Atp6v0e2,
Lipe, Prlh, Smim14, Cela1, Sardh, Ccsap, Inhbc, Plet1, Clec10a, Acsl5, Mcts2, Apoc4, Fam89a, Pou3f1, Heyl, Rnf11l2, Ist1, Epha4, Slc25a42, Ubn2, Pygm, Adh4, Smarca2, Slc38a3, Rdh5,
Zfp324, Plekhf1, Fgf6, Sh3bgrl3, Hamp, Slirp, Ano8, Add1, Tektl1, Plxnc1, Nr1i3, Sos2, Myo7b, Rangap1, Ptk7, Utp25, Ankrd1, Fkbp11, Ddr2, Akr1c3, Il23a, Boc, Snx11, Xpnpep2, Cdk14,
Slc9b2, Slc4a4, GM50478, Rapgef4, Dcm5, Ugt2b34, Foxr1, Pkdcc, Eif1a, Cyp3a18, Rpl7, Erbb4, Jam2, Chchd6, Hbs1l, Iglc1, Dspp, Barhl1, Myocd, Hspa2, Krtdap, LOC100912167, Pdk4, Tiparp, Hdac2,
Mmd2, Prickle1, Pitpnm2, Nme1, Pla1a, Tnfrsf9, Ube2d1, Cers6, Syn3, LOC102552343, Nudt12, Tenm4, Pax2, Armc8, Nol6, Lama3, Zscan5b, Dcun1d5, Tomm6, Ednra, Cmtm6, Rab8b, Slco1a4, St8sia1, Cib2,
Il33, Cela3b, Tsc22d2, Krtap13-2l1, Chd1l, Pf4, Tmem252, Plbd1, Gpatch2l, Sort1, Sgk1, CGCT, Ugt2b1, Serf1, Ccer2, Ppp1r14a, Zfp592, Ntsr1, Fmo5, Sik2, Nucb2, Gsta3, Alas2, Elavl1, Ldhd,
Ggh, Rcbtb2, Maf1, Rbm39, Abcc3, Csrp1, Atp6v1g3, Myl7, Tubb4b, Nlgn3, Nectin2, Il1r1, Lpar2, Serpina12, Srd5a1, Cbln2, Tspan17, Adh1c, Hdac11, Rps27l, Klk1, Akip1, Lypd1, Rem2, Plin2,
Jchain, St3gal1, Igfals, Arrb1, LOC102551360, Wnk1, Gpnmb, Tmem132e, Crem, Gdf9, Ugt2b34l1, Ostn, Tmed9, RGD1311300, Eps8, Krt6c, Pank3, Adprm, Nexn, Lox, Syce3, Ppp2r3b, Myoz1, St8sia3, Aspg,
Kash5, Kcnj11, Ppm1l, Akap8l, Hdhd2, Ypel3, Tbx3, Cant1, Mcu, Dnajc24, Ntn1, LOC102552880, Lipa, Rgs16, Foxp1, Slc22a8, Ccdc71, Lrrc8c, Grin2a, Prrc2b, Arsk, Hagh, Kiz, Rab5b, Fahd1,
Sox4, Alx1, Mphosph8, Rbp3, Chchd7, Ankrd53, Xk, Arsi, Fbxl17l1, Ccdc127, Dpysl3, Sh2d4a, Cdh11, Igfbp2, Pgam2, Cdc25b, Chrdl2, Epb41l1, Gas6, Apobec3, Sec11c, Sult2a6, Ddx50, Kif1a, Slc16a10,
MUP8, Pkib, Dhrs7, Ehhadh, Bpifb1, Rbfox1, Poteml2, Rab30, Afp, Grm6, Alg12, Nrep, Arid5b, Acss2, C4h3orf22, Katnbl1, Sri, Arrdc2, Cbarp, Afg1l, Tgfb2, Ggact, Galnt1, Enc1, Sult2a2, Dst,
LOC100362109, Lepr, Pdlim2, Slco1a6, Zdhhc23, Sipa1l1, Adora2b, Myo9a, Armc1, Tm7sf2, Tchp, Spsb1, Arl6ip1, Dclk1, Nsun7, Slc27a5, Cop1, Arb2a, Rimklb, Stau2, Phlda3, Inhba, Flt3, Zfp483, Runx3,
Armc9, Gclm, Ssr3, Ly75, Mix23, Bcl2l1, Ipo5, Slc45a1, Bok, Ca3, Tmem97, Tmem144, Rhoxl, Paqr9, Bdh2, Golt1a, Scn1b, Rabep2, Ssbp4, Cacng8, Abcb1a, Crb3, Myo18a, LOC102549483, Slc22a4,
Chst12, Dock9, Stx18, Tmed3, Andpro, St6galnac4, Csad, Id1, Gabra3, Akr1b7, Fancb, Ptpru, Ankh, Tnfsf13, Tufm, Ampd2, Akr1c14, Prss40, Rala, Cyp4f6, Lrrfip1, Slc38a6, Msi2, Slc10a2, Prr12,
Ccnb1, Ccnl2, Rnd3, Hao1, Map4k4, Aopep, Tekt4, Ap3m1, Lyrm1, Hao2, Kcnt1, Dusp1, Nox4, Lamtor4, Mpped1, Trpv1, Snrpb2, Ccnyl1, Mid1ip1, Robo3, Cyp27a1, Ahcyl2, Ube2f, Scara3, Cdc42bpb,
Vash2, Uri1, Anks1a, Etv2, Cd200, Runx1t1, Pdp2, Tmem64, Hbb-b1, Ssr1, Ggt1, Chchd5, Tln2, Cdk5r2, Thbs4, Mdfic, Reep5, Il9r, Mrpl50, C1h19orf81, Nrg2, Cux2, Prlr, Akr1d1, Hnrnpa1,
Mkrn1, Gde1, LOC102549521, Hsd17b2, Tmem179, Ppp2r1b, Gpr108, Aldh1a1, Slc35b1

Set: 7d MDP
